Tirabrutinib_NCI-H661
Homo sapiens, Harmonizome dataset Tahoe Therapeutics Tahoe 100M Perturbation Atlas

Tirabrutinib perturbation in NCI-H661 cell line (Tahoe Therapeutics)

Set type: drug perturbation
Association: gene-drug perturbation associations by differential expression of gene following drug perturbation
Measurement: gene expression by RNA-seq

Increased expression (100):
- CDH10 (cadherin 10)
- PEG10 (paternally expressed 10)
- PHIP (PHIP subunit of CUL4-Ring ligase complex)
- PGAP1 (post-GPI attachment to proteins inositol deacylase 1)
- ERBB4 (erb-b2 receptor tyrosine kinase 4)
- G2E3 (G2/M-phase specific E3 ubiquitin protein ligase)
- EEF2 (eukaryotic translation elongation factor 2)
- CENPF (centromere protein F)
- ZC3HAV1 (zinc finger CCCH-type containing, antiviral 1)
- PDE4D (phosphodiesterase 4D)
- PGK1 (phosphoglycerate kinase 1)
- FOXP2 (forkhead box P2)
- PLPP1 (phospholipid phosphatase 1)
- KMT2C (lysine methyltransferase 2C)
- FAM171B (family with sequence similarity 171 member B)
- TENM3 (teneurin transmembrane protein 3)
- NCOA2 (nuclear receptor coactivator 2)
- P4HA1 (prolyl 4-hydroxylase subunit alpha 1)
- AHNAK (AHNAK nucleoprotein)
- BNIP3 (BCL2 interacting protein 3)
- RPL4 (ribosomal protein L4)
- RERE (arginine-glutamic acid dipeptide repeats)
- ENO1 (enolase 1)
- RPS4X (ribosomal protein S4 X-linked)
- POTEF (POTE ankyrin domain family member F)
- TBL1XR1 (TBL1X/Y related 1)
- H1-0 (H1.0 linker histone)
- CITED2 (Cbp/p300 interacting transactivator with ED-rich tail 2)
- LRRC4C (leucine rich repeat containing 4C)
- USP9X (ubiquitin specific peptidase 9 X-linked)
- PFN1 (profilin 1)
- UACA (uveal autoantigen with coiled-coil domains and ankyrin repeats)
- SMAD2 (SMAD family member 2)
- CDH19 (cadherin 19)
- RIGI (RNA sensor RIG-I)
- CALR (calreticulin)
- KAT6A (lysine acetyltransferase 6A)
- SF3B1 (splicing factor 3b subunit 1)
- SPTSSA (serine palmitoyltransferase small subunit A)
- TBC1D32 (TBC1 domain family member 32)
- CHD7 (chromodomain helicase DNA binding protein 7)
- SCD (stearoyl-CoA desaturase)
- FAT1 (FAT atypical cadherin 1)
- RAD23B (RAD23 nucleotide excision repair protein B)
- CRISPLD1 (cysteine rich secretory protein LCCL domain containing 1)
- SYT1 (synaptotagmin 1)
- JMJD1C (jumonji domain containing 1C)
- GAB2 (GRB2 associated binding protein 2)
- PPP1R12A (protein phosphatase 1 regulatory subunit 12A)
- METAP2 (methionyl aminopeptidase 2)
- PM20D1 (peptidase M20 domain containing 1)
- MARCKS (myristoylated alanine rich protein kinase C substrate)
- COL11A1 (collagen type XI alpha 1 chain)
- SCAF11 (SR-related CTD associated factor 11)
- HECTD4 (HECT domain E3 ubiquitin protein ligase 4)
- PPDPF (pancreatic progenitor cell differentiation and proliferation factor)
- MTF2 (metal response element binding transcription factor 2)
- SKIL (SKI like proto-oncogene)
- LDHA (lactate dehydrogenase A)
- NBEAL1 (neurobeachin like 1)
- ASPM (assembly factor for spindle microtubules)
- IMMP2L (inner mitochondrial membrane peptidase subunit 2)
- PABPC1 (poly(A) binding protein cytoplasmic 1)
- GPC3 (glypican 3)
- DACH1 (dachshund family transcription factor 1)
- RASAL2 (RAS protein activator like 2)
- SOX5 (SRY-box transcription factor 5)
- VPS35 (VPS35 retromer complex component)
- COL5A2 (collagen type V alpha 2 chain)
- ARHGAP15 (Rho GTPase activating protein 15)
- EPRS1 (glutamyl-prolyl-tRNA synthetase 1)
- ZNF462 (zinc finger protein 462)
- ARHGAP12 (Rho GTPase activating protein 12)
- PARD3B (par-3 family cell polarity regulator beta)
- TMED9 (transmembrane p24 trafficking protein 9)
- BRD2 (bromodomain containing 2)
- INSIG2 (insulin induced gene 2)
- CXADR (CXADR cell adhesion molecule)
- ZDBF2 (zinc finger DBF-type containing 2)
- KIF2A (kinesin family member 2A)
- TOP2A (DNA topoisomerase II alpha)
- TMEM9 (transmembrane protein 9)
- GAPDH (glyceraldehyde-3-phosphate dehydrogenase)
- EXOC1 (exocyst complex component 1)
- KLF7 (KLF transcription factor 7)
- RPL35A (ribosomal protein L35a)
- DNAJC1 (DnaJ heat shock protein family (Hsp40) member C1)
- RPL3 (ribosomal protein L3)
- RAD21 (RAD21 cohesin complex component)
- CRKL (CRK like proto-oncogene, adaptor protein)
- CCDC102B (coiled-coil domain containing 102B)
- ZFP36L1 (ZFP36 like 1 zinc finger CCCH-type)
- HS6ST2 (heparan sulfate 6-O-sulfotransferase 2)
- LMAN1 (lectin, mannose binding 1)
- ARID1B (AT-rich interaction domain 1B)
- SSR3 (signal sequence receptor subunit 3)
- TJP1 (tight junction protein 1)
- BCAT1 (branched chain amino acid transaminase 1)
- RAD51B (RAD51 paralog B)
- GBE1 (1,4-alpha-glucan branching enzyme 1)

Decreased expression (100):
- PTMA (prothymosin alpha)
- TMSB4X (thymosin beta 4 X-linked)
- HSP90B1 (heat shock protein 90 beta family member 1)
- VIM (vimentin)
- HSP90AA1 (heat shock protein 90 alpha family class A member 1)
- RPS6 (ribosomal protein S6)
- ADGRV1 (adhesion G protein-coupled receptor V1)
- CADM2 (cell adhesion molecule 2)
- HDAC9 (histone deacetylase 9)
- BMPR2 (bone morphogenetic protein receptor type 2)
- RPS16 (ribosomal protein S16)
- ITGAV (integrin subunit alpha V)
- HNRNPM (heterogeneous nuclear ribonucleoprotein M)
- SFPQ (splicing factor proline and glutamine rich)
- PRKDC (protein kinase, DNA-activated, catalytic subunit)
- SNX6 (sorting nexin 6)
- ANKRD33B (ankyrin repeat domain 33B)
- APP (amyloid beta precursor protein)
- RPS2 (ribosomal protein S2)
- TSC22D2 (TSC22 domain family member 2)
- MYO10 (myosin X)
- NPM1 (nucleophosmin 1)
- KMT2E (lysine methyltransferase 2E (inactive))
- H1-4 (H1.4 linker histone, cluster member)
- RPL37 (ribosomal protein L37)
- PDCD5 (programmed cell death 5)
- TAF1D (TATA-box binding protein associated factor, RNA polymerase I subunit D)
- RBM39 (RNA binding motif protein 39)
- TBC1D12 (TBC1 domain family member 12)
- DYRK1A (dual specificity tyrosine phosphorylation regulated kinase 1A)
- SRP54 (signal recognition particle 54)
- MARCHF6 (membrane associated ring-CH-type finger 6)
- H1-5 (H1.5 linker histone, cluster member)
- RPS10 (ribosomal protein S10)
- HMCN1 (hemicentin 1)
- ACTR2 (actin related protein 2)
- MACF1 (microtubule actin crosslinking factor 1)
- SF3B2 (splicing factor 3b subunit 2)
- HNRNPH1 (heterogeneous nuclear ribonucleoprotein H1)
- DLG1 (discs large MAGUK scaffold protein 1)
- NAP1L1 (nucleosome assembly protein 1 like 1)
- SMYD3 (SET and MYND domain containing 3)
- MAP4 (microtubule associated protein 4)
- ATP5F1B (ATP synthase F1 subunit beta)
- SLC38A2 (solute carrier family 38 member 2)
- CRY1 (cryptochrome circadian regulator 1)
- UBR5 (ubiquitin protein ligase E3 component n-recognin 5)
- FUBP1 (far upstream element binding protein 1)
- IGF2BP3 (insulin like growth factor 2 mRNA binding protein 3)
- ADNP (activity dependent neuroprotector homeobox)
- UPP1 (uridine phosphorylase 1)
- ADGRL2 (adhesion G protein-coupled receptor L2)
- FXR1 (FMR1 autosomal homolog 1)
- ACTG1 (actin gamma 1)
- ITGB1 (integrin subunit beta 1)
- PLEKHB2 (pleckstrin homology domain containing B2)
- FAM177A1 (family with sequence similarity 177 member A1)
- HNRNPA3 (heterogeneous nuclear ribonucleoprotein A3)
- EMP1 (epithelial membrane protein 1)
- CAMKMT (calmodulin-lysine N-methyltransferase)
- CSNK1A1 (casein kinase 1 alpha 1)
- CAMTA1 (calmodulin binding transcription activator 1)
- NUP98 (nucleoporin 98 and 96 precursor)
- ATP1B3 (ATPase Na+/K+ transporting subunit beta 3)
- HYCC1 (hyccin PI4KA lipid kinase complex subunit 1)
- IGF2BP2 (insulin like growth factor 2 mRNA binding protein 2)
- OGA (O-GlcNAcase)
- SFRP4 (secreted frizzled related protein 4)
- WASL (WASP like actin nucleation promoting factor)
- NCOR1 (nuclear receptor corepressor 1)
- PICALM (phosphatidylinositol binding clathrin assembly protein)
- UBE2D3 (ubiquitin conjugating enzyme E2 D3)
- CLTC (clathrin heavy chain)
- HDAC2 (histone deacetylase 2)
- RPS21 (ribosomal protein S21)
- CFL2 (cofilin 2)
- ADAM9 (ADAM metallopeptidase domain 9)
- SERBP1 (SERPINE1 mRNA binding protein 1)
- EZH2 (enhancer of zeste 2 polycomb repressive complex 2 subunit)
- SBF2 (SET binding factor 2)
- MLLT10 (MLLT10 histone lysine methyltransferase DOT1L cofactor)
- NPAS3 (neuronal PAS domain protein 3)
- PRAG1 (PEAK1 related, kinase-activating pseudokinase 1)
- MLEC (malectin)
- ST13 (ST13 Hsp70 interacting protein)
- CELF2 (CUGBP Elav-like family member 2)
- RBM25 (RNA binding motif protein 25)
- CALM2 (calmodulin 2)
- SMURF2 (SMAD specific E3 ubiquitin protein ligase 2)
- EML4 (EMAP like 4)
- LDHB (lactate dehydrogenase B)
- TNRC6B (trinucleotide repeat containing adaptor 6B)
- CELF1 (CUGBP Elav-like family member 1)
- MAPK6 (mitogen-activated protein kinase 6)
- GPHN (gephyrin)
- RPLP2 (ribosomal protein lateral stalk subunit P2)
- RNGTT (RNA guanylyltransferase and 5'-phosphatase)
- NF1 (neurofibromin 1)
- SRSF11 (serine and arginine rich splicing factor 11)
- PAPOLA (poly(A) polymerase alpha)
